Organism: Homo sapiens
Source: Enrichr library LINCS L1000 Chem Pert
Set type: genes differentially expressed after treatment with a drug or compound
Resource: https://clue.io/

Up-regulated or higher (74):
ACOX1 ADH5 ALDH1A3 APOOL ARHGAP19 ARHGAP22 ARHGAP26 ARMC6 ATP6V0C ATXN2L BHLHE40 CA4 CALU CAPG CD80 CEP76 CERS4 CLEC10A CLN8 CNOT1 CPD CYP51A1 DDX31 DKK3 DMWD
DR1 DYRK2 ENDOU ERG ETF1 FAM149B1 FAM234B FBLN1 FBXO9 FGD1 GRID2 HDAC6 HEXB HNRNPA3 HUNK ICAM1 IGF1R INHBE INO80B ITCH JUN KCND3 KDM4B KIAA0753 NALF1
NOP14-AS1 NOX4 NPAT NR0B1 NR0B2 NRXN2 PAX4 PAX8 PIGF PLCE1 SH3BP5 SLC14A2 SLC5A6 SYNRG TCF12 TDRD3 UBE2C ZNF787 ZNHIT3 ZRSR2 ZSCAN12 ZSCAN16 ZWINT ZXDB

Down-regulated or lower (38):
- ABCA2 (ATP binding cassette subfamily A member 2)
- AICDA (activation induced cytidine deaminase)
- AKT3 (AKT serine/threonine kinase 3)
- AMT (aminomethyltransferase)
- AMZ2 (archaelysin family metallopeptidase 2)
- ANXA2P2 (annexin A2 pseudogene 2)
- ARMC9 (armadillo repeat containing 9)
- ATF4 (activating transcription factor 4)
- BLK (BLK proto-oncogene, Src family tyrosine kinase)
- C3 (complement C3)
- CARMIL1 (capping protein regulator and myosin 1 linker 1)
- CBFA2T2 (CBFA2/RUNX1 partner transcriptional co-repressor 2)
- CEACAM5 (CEA cell adhesion molecule 5)
- CELA2B (chymotrypsin like elastase 2B)
- CENPC (centromere protein C)
- COX5A (cytochrome c oxidase subunit 5A)
- CUL4B (cullin 4B)
- CXCR1 (C-X-C motif chemokine receptor 1)
- DDIT4 (DNA damage inducible transcript 4)
- DRD1 (dopamine receptor D1)
- DSP (desmoplakin)
- DYNC2LI1 (dynein cytoplasmic 2 light intermediate chain 1)
- EGR1 (early growth response 1)
- ELAVL1 (ELAV like RNA binding protein 1)
- EMC8 (ER membrane protein complex subunit 8)
- EML3 (EMAP like 3)
- GAPDH (glyceraldehyde-3-phosphate dehydrogenase)
- GTF2E2 (general transcription factor IIE subunit 2)
- HBS1L (HBS1 like translational GTPase)
- HFE (homeostatic iron regulator)
- IGHM (immunoglobulin heavy constant mu)
- KXD1 (KxDL motif containing 1)
- RECK (reversion inducing cysteine rich protein with kazal motifs)
- RFC2 (replication factor C subunit 2)
- SPR (sepiapterin reductase)
- SQSTM1 (sequestosome 1)
- TP53BP1 (tumor protein p53 binding protein 1)
- ZNF232 (zinc finger protein 232)

Gene list: CPC006 HA1E 6H-zm 336372-102.71
